GSE168797 1 V 5 CANNABIDIOL HUMAN
Homo sapiens, Enrichr library RummaGEO DrugPerturbations 2025

Study: GSE168797
Set type: genes differentially expressed after treatment with a drug or compound
Resource: https://rummageo.com/

Up-regulated or higher (1276):
OAF, GEMIN7, ZNF165, PIP4P1, CLCN6, ATF4, GPNMB, SERP1, GLMP, COPA, EPB41, ARL14, BET1L, TIMP4, ANKRD42, MERTK, RASEF, LCA5L, GPATCH2L, XBP1, C22orf23, TJAP1, HM13, RAB6A, TRMU,
UTP25, CTSL, TSLP, PAK1IP1, VPS28, PACC1, FAM219A, CREG1, MRPL10, MORF4L2, IFIT2, ILDR2, SLC35D2, RABEPK, LAMA4, ANKFN1, ZCCHC7, RAB5A, OCLN, SQOR, TNFRSF10B, MGST3, CGRRF1, ZP4, MXI1,
ANXA1, BTG1, OAS1, TMEM101, PCYT1A, NFE2L1, CCNB1IP1, NFATC4, TFF1, NKIRAS1, AFMID, TRIM27, SLC25A36, PRR20G, OSBP, ITGAM, DNAJB11, UBXN8, MRPL32, SLC41A3, OPTN, ARHGEF2, AZIN2, TIRAP, UNC5D,
NR0B1, CCDC186, MRPS15, ERO1B, CNIH4, GOLGA2, SWT1, COPB1, TXNDC15, NRBF2, MSRB1, MOSPD2, GATA3, CHCHD4, CERS6, SOHLH1, IFI35, PLEKHO2, WASHC2A, SF3B5, EGFL7, PSMA6, LETMD1, DDX10, IDI1,
GDF15, CLCN7, DNPEP, CUL7, GPAT3, ERN1, KIAA0319, JAGN1, ADIPOR1, SQSTM1, PSMB5, TXNRD1, SMOX, SLC16A6, DNASE2, SNTB1, TIGD1, ZNF277, HDAC5, ADSS2, MAOA, RWDD2A, CDIPT, SLC35H1, PSMD11,
ADPRM, MTMR4, SLC38A7, GOLT1A, ATP6V0A2, OSBPL1A, XPNPEP1, DZANK1, DUSP12, CYRIA, GORASP2, ZPR1, RHCG, IRGM, ATG12, HMOX1, SLC39A14, VPS11, PFDN6, LONRF1, UBE2Z, GNAI1, KCNK3, C14orf119, SLC8B1,
SH3GLB1, TMEM208, RCN3, USP27X, RNF7, FAM110B, TMEM156, CBX7, CATSPERG, LGMN, SNAPC3, THUMPD2, ANG, ZNF780B, SNX29, GALK2, RRN3, LSR, UTY, DRAM2, CFAP73, GPBP1L1, DGKG, ZNF555, ITM2C,
ATP6V0D2, TXNDC11, PSMD14, ZNF133, BPGM, TMBIM6, CYP19A1, YPEL3, PLIN2, HSD17B7, SSR3, METTL22, OSTC, SEC14L2, CDH15, TIPARP, DAW1, SPART, MAN1B1, RPL19, KRTAP4-4, NECAP1, CSF2RA, SLC39A7, KDSR,
HS1BP3, COA6, CLK4, SDCBP, H3C13, TPT1, RAB9A, CCDC32, BBIP1, MFSD2A, WSB1, SETX, ST3GAL1, GARS1, TMED7, CORO2B, RMND1, KIAA1217, IGFBP1, PYROXD1, PNPLA8, DDX60L, AUP1, VEGFA, TMEM39A,
NSDHL, RPL15, SELENOS, TVP23C-CDRT4, LAMB3, TMEM87A, TXNIP, IRF1, SRXN1, STC2, LDAF1, PPP1R11, VSIR, NABP1, MLLT11, IL6, ADORA2B, MC5R, SLC49A4, KLK6, PSMA5, IL15RA, TM6SF1, NLRC5, SC5D,
KLF11, COQ8A, TANK, SARS1, DHRS7B, DHRS7, TRIM31, INTS12, RAI14, PRSS3, TMEM267, MDM4, ANGPTL4, H2BC15, TATDN3, B4GALNT1, EXOC3, ZFP36, ZNF226, CD63, MRAS, NPHS1, NME6, TMCO1, ARL8B,
PPARG, CD55, PCID2, EML2, FOLR3, STOML1, SLC25A20, ALOXE3, ADM2, CHRNB1, AGO4, MISO1, CHMP2A, PXMP2, CLDN12, ZNF26, YIPF5, ACE2, MMAB, E2F6, ADRM1, GUCA2A, PTK6, ECM2, NSMAF,
CCNH, HMGCR, STX4, TCP11L2, NAV3, GPANK1, ETV5, ZNF558, C12orf57, MFSD1, XPOT, WDR45, CARD6, DNAJC18, ACSL5, LARP1B, CREM, RNF13, ZNF550, PSMC1, CD300A, TPRA1, PCK2, GCC1, CLMP,
SNUPN, UGCG, SH2B3, SLC25A38, TRIM21, POLR3F, REXO2, SRGN, AAK1, APP, PXDC1, SDR16C5, CD22, SERINC1, TRANK1, LRRC41, SMIM26, YIPF3, TOMM6, PIP4K2C, PMAIP1, DCUN1D3, TCEAL7, ARPIN-AP3S2, H2BC12,
TBCEL, EMC4, MRPL52, AGTRAP, MARVELD2, TBC1D13, MYDGF, ZFAND5, CHAC1, RRAGC, PARM1, DUSP5, MED10, BMERB1, SEC24D, PSMA1, DTX3, PTGS2, DCTN6, SEPHS2, TLR1, LAMTOR1, SLC61A1, TRIM54, C6orf62,
FTSJ1, MIA3, SELENOM, MRPL41, ZNF774, BRIP1, MAGEH1, RNF185, S100A6, PPP1R3B, SEC61B, ERAP2, GULP1, KDM5C, NAT8, POMGNT1, PLP1, VMA12, NOCT, ZFYVE26, ATAD1, WIPI1, CC2D1B, LACC1, GAREM1,
PRKAB2, C11orf68, FGD6, SLCO2B1, H1-2, SLC35F6, TTC39A, GRN, TTC39B, PPP2R3C, SAXO4, MTHFD2, CD52, COPS8, CYB5D1, DNAJC12, YPEL5, ISCU, CITED2, SPANXN5, TIMM17A, RUSC2, IFI16, INPP5K, RMP24,
CYP51A1, LYSET, ALKBH6, ZNF621, TAF1D, MICA, TES, ATL1, CSRNP2, ZNF70, PSMB1, ATP6V0B, PSMC2, RANBP3L, TMEM167A, STX5, GOLGA8B, ITPRIPL2, POLR3C, RBCK1, TMEM230, TMUB2, GHITM, DDX60, AAMDC,
SOAT1, TMEM144, SMCR8, TNFRSF10A, DHX34, WBP2, ASS1, EPS8, ZNF641, GNPDA1, SDAD1, WARS1, AZGP1, GMPPA, TRIML2, RSL24D1, TSPAN31, MYL5, MANF, DCAF4, SOX30, UBL4A, CRLF2, TRUB2, RAB3IL1,
FAM114A1, GTF2H1, EIF3M, SHISA4, TAF12, ABCA1, CCN3, MACO1, TPRG1L, GOSR2, EIF2A, PIERCE2, EAPP, APOL2, NFXL1, STPG1, DERL2, SLC27A4, GALE, RABAC1, RNF6, P4HB, GFM2, MIX23, BRD2,
JOSD1, LYRM1, ARMCX3, PLK3, TDP2, COG1, KRTAP11-1, HAVCR2, HRK, IL1RAP, CEP95, ZNHIT3, IFNGR2, NAT9, NIT1, MAP1LC3B, PIGA, CYP4F11, FICD, DNTTIP1, TXNDC9, BHLHA15, ANKRD10, SOD2, RABGGTB,
TTC17, AAGAB, UBE2J1, RBFOX3, MINDY3, DNAJA3, EIF3D, MED8, SDF2L1, YPEL2, POLR1D, COX6A1, HKDC1, EIF4A2, MRGPRE, CRYM, NDRG4, PLPP5, DNAJB9, UPP1, GREB1L, TMOD1, RFFL, DUS4L, LPXN,
INPP1, CCDC126, CASP8, ZNF197, PELO, S100P, PSMC6, CRELD2, FYB1, CREB3L4, IFITM10, STAT6, ATP6V0A1, SCIN, MSTO1, BLVRB, MFSD11, CCDC28A, UFM1, DXO, ELOB, RRP12, MIS12, DUSP6, IL24,
SPRYD3, ZNF302, ITPRIP, CEACAM1, PSMB4, IL36B, ASNS, CTNS, ZNF75A, SERTAD2, FXYD5, BCL6, CD68, DRC8, TRPM7, BEND4, DDIT3, EXT1, KHNYN, KDM5B, SDSL, DSCAM, DHRS9, MYCT1, ITGA2,
SPOCD1, GBA2, QPCT, PEX16, TCL1B, MRNIP, DAD1, SLC3A2, CASP5, LAPTM4A, CXXC1, TP53INP1, FBXO32, METTL18, PTGES, CHFR, GPCPD1, ERLEC1, MMP12, AKR1C1, ITGAX, SP100, ULBP1, YIF1B, CYB561,
DOCK3, SUCO, RPS6KA2, CCDC91, SAMD4A, F5, PCDH12, PYCR1, GDE1, ARF4, HEXA, FAM90A12, ARMCX6, PTPRE, NMI, ECH1, ABLIM3, ANKRD22, ZNF266, SERINC5, TMBIM1, RNF181, PSEN1, ADPGK, OSGIN1,
PPARGC1A, LHFPL2, ECD, TNFAIP3, SFXN4, NUMB, TCTA, NDUFAF1, CCDC190, RPL13A, UAP1, SLC20A1, SRPRB, OSBPL2, H4C15, SPDYE4, HEXB, EIF3G, PSMD13, NUCB1, GPR35, AK6, SEC11C, CSTB, GFPT1,
TAX1BP1, CCL26, BLVRA, VDAC2, IBTK, ARMCX5, VEZT, WASHC2C, WDR75, PSMD7, PTGR1, ZSCAN5C, HSD17B14, UBE2H, SLC50A1, SEC13, ALKBH3, SLC8A2, PAIP2, PIWIL2, MSL3B, CHMP5, PSENEN, RNFT1, GPX3,
TAC1, HMGCL, PDIA6, TRAF1, TSC22D1, IQCB1, PARD6B, PI4K2A, TMEM225B, HDAC9, UCHL1, RPS3, PTPRH, EIF2S2, CLIC1, LURAP1L, CYB561D2, ISL1, OGFOD1, RPS11, HLA-E, YARS1, MEAK7, UAP1L1, TMEM43,
TREM1, SEC61A1, NUP42, HSPA13, PLEKHG4, CALCA, DORIP1, BCAT1, CLINT1, MCTP1, HLA-G, TWNK, AMN1, ZNF45, FLCN, PRPF18, NCR3LG1, PRDX5, POMC, ITGB3, TVP23B, NFKBIE, BHLHE40, TBL2, IFT43,
TBC1D9, WDR74, IL4R, NIPAL3, ZSWIM8, ZNF329, CALCOCO1, ALG3, SLC39A13, MRPL45, MUL1, PRPH2, ABI1, SUPT7L, ISG15, COX7A2L, NFKBIA, EPRS1, CCDC167, PTP4A3, MYH3, SINHCAF, PFDN2, GLRX3, MSANTD4,
NPLOC4, GARRE1, NR1D1, FAM50A, MIA, SELENOK, KXD1, IRF9, BIRC2, C19orf33, P2RX4, HYOU1, C11orf96, HORMAD1, UBXN4, KLHDC2, DUSP13A, BSDC1, GBP5, TMEM268, KDM4C, SLC6A17, VAT1, CXCL2, STN1,
HAGH, NUCB2, RNMT, EXOC1, DCT, DDIT4, TRIB3, SEC23B, BLZF1, CCDC82, ARHGEF4, STK16, TCEAL8, CTSD, NPTX2, CD28, LIN37, ROBO3, SGTB, RAB39B, MRPS23, TTC1, PWP1, EDF1, TCEAL5,
ALG2, MAPK6, AKR1A1, CARS1, ZSCAN10, AMDHD2, CYB5R1, ECPAS, MID1IP1, HLA-B, MAGT1, SPRR3, FAM174A, MLKL, CNBP, MARS1, BAK1, ANXA7, HNRNPCL4, CD9, CSGALNACT2, DNAL4, KCP, SEC61G, DOC2B,
PHF24, TRAK2, ERO1A, ATG13, PISD, VCP, NQO2, LZTS3, HLA-C, CD4, KLHL24, SRP19, UNC50, NFE2L2, CCDC174, MAK16, MX1, SRPRA, SSR2, TANGO2, ABRAXAS2, TMEM167B, MTFR1, N4BP2L2, DDX59,
DRC9, SH2D5, HAX1, SLC66A1, SLC33A1, ANXA10, SPIRE1, CYP1B1, SSC4D, NFX1, SYVN1, ZBTB21, GABARAPL1, TSG101, SERPINB8, UBA5, FCGBP, AP3B2, CTSB, SRP54, ZNF181, RPS6KC1, TMEM258, GOLGA7B, SNAPC5,
ERP29, RETSAT, GCNT3, IRAK2, TOM1, PNRC1, STX16, PALM2AKAP2, COXFA4L3, C19orf12, CBLN3, ALAS1, S100A11, BCL11B, LIG4, SAT2, PSMB6, PSMB7, NAV2, SLFN5, HDHD3, LCN2, ITPA, ZNF561, TSPAN13,
SLC17A5, MAL2, BATF2, ZNF7, TNFRSF9, NAMPT, CPVL, BTBD17, KRABD4, KLHDC7B, SLC35G2, YIPF6, MAPK8IP2, NDUFA13, CD84, BOLA2B, KIN, NFIL3, PDE2A, PLTP, DLGAP3, RAMAC, FA2H, JMY, WIPF3,
TOMM40L, CLCN3, LONP1, NPY1R, PLAAT3, STAT4, TMED2, ATP9A, ADGRF4, ASF1A, NLE1, OASL, MSMO1, UXT, KDM1B, ZNFX1, ZRSR2, PRDM16, GDI1, TMEM38B, AFTPH, SLC6A6, ANO2, GOLGB1, RNF25,
ACTR8, SSR4, MMP1, SIAH1, CRIPT, SPRR2D, ZNF740, MOSPD1, CREBRF, ZHX2, TNIP1, ZNF875, SLC4A1AP, NFKB2, PGBD2, TMEM35B, ZNF22, PRICKLE1, ZCCHC17, OCIAD2, FRMD4B, PARP12, PTPRM, CYB5R4, TFPI2,
EZH1, EIF6, BIRC3, HABP4, ZNF224, DNAJC1, PPIE, RRAGB, UBE2E2, PPFIBP1, SAR1A, KCNK1, TM4SF19, PJA2, RAB1A, PGAP4, UROD, DUSP16, MARCO, COPE, ZNF333, DUSP3, MCRIP1, SOCS3, MON1B,
ZNF227, ERP44, ZFPM1, UBAP1, STBD1, ZFPL1, ANO10, MAX, EML5, TRIM25, ABHD4, SLC35B1, SECISBP2, EIF4EBP1, TLCD2, KDELR3, TCEAL4, SCFD1, AP1AR, RTCA, TBC1D7, SCPEP1, ARFIP2, FAM204A, CLN3,
IFNGR1, XDH, TFPI, PDIA5, CYSTM1, NSRP1, SLC25A45, ARL14EP, PEX19, DUSP11, AIFM2, ODR4, TMEM87B, ROMO1, EIF2AK3, SLCO3A1, INO80B, MLXIPL, NOAZFP, SLAMF7, ALDH2, ZNF195, ZDHHC18, PLPP6, FDFT1,
YRDC, CALCOCO2, SLC35E3, TRIM29, ZNF460, ASDURF, GOLGA3, PPP1R15B, GNL3, SIRT2, BTLA, EMG1, CAMK1G, ARHGEF3, ACBD3, RPAIN, IQCN, KIF20B, IL32, PSAT1, CCDC51, HCAR3, SSX1, RPL37A, AGXT,
IFIT3, KDM7A, CASP10, ABHD3, SLC38A1, SMIM20, TUBA1A, NANS, TMEM178B, ZBTB10, AKR1B10, KCNK6, AARS1, SERINC3, UBE2Q1, SIGLEC9, GALNT12, ST6GALNAC4, RNASEK, PLA2G4C, THAP6, FMNL2, NAPG, FAM241B, CD82,
BCL2L2, FNIP1, LETM2, PNMA6E, RHOF, KRT34, MVD, EID3, GPR50, HMGCS1, SH3RF1, SARAF, CRYBA4, CAPRIN2, KCNK13, APTX, LZTFL1, DNAJC25, SUN3, FYN, NGDN, MYG1, LXN, KCNJ1, ARF1,
PPIB, EBAG9, IGDCC4, WRN, SP140L, RPS16, EIF2B4, CTSA, CLEC1B, HSPA9, TIMP1, NKAPD1, RMDN3, APOL6, ADAM17, GBP2, IFT20, BEST1, KIZ, ACOT13, ALOX5AP, ALOX5, WDR25, HERPUD1, DHDDS,
TSPAN9, TESC, SULT1C4, ETS1, KCTD9, POPDC3, ACADVL, TMEM263, HPD, SUPV3L1, ATRNL1, TMEM192, SLC31A2, LGALS8, TMEM120B, TRMO, RDH12, TTC19, NOP2, FAM24B, DDC, LYSMD3, GTPBP2, CEACAM6, DNAJC14,
DERL1, SEL1L, OSGIN2, TCEAL9, CPT1A, RRAGD, LRRC37B, RAB4B, RNF113A, SLPI, RPLP0, HMGXB3, BEX2, RDH10, COL6A2, SYS1, TRIP4, GIMAP1, CNNM4, AVL9, CLK3, LTAP1, SPAG9, NOP10, MTMR14,
VAV1, PCGF1, BECN1, SH2D1B, TMED9, CSF2RB, PSMC4, RAPH1, RND3, MYC, CEBPG, ARFGAP3, VIPR1, IFI44, MDM2, ABCD4, ZNF132, GFPT2, ARRDC4, FBXW10B, ARIH1, ZNF536, CD40, NAP1L2, GMPPB,
UQCC1, C2orf42, NAGK, RNF14, SFTPA2, PGM3, BET1, CCPG1, POLD4, PTX3, LYRM2, CARD19, FCMR, PLEKHM1, SPNS1, EMC3, EDEM1, ZNF461, NBR1, RBM34, TPBG, TMEM126A, ATP6V1E1, TMEM59, CCNDBP1,
CNNM2
